# CPC006 A549 6H-BRD-K49371609-0.09

Organism: Homo sapiens
Source: Enrichr library LINCS L1000 Chem Pert
Set type: genes differentially expressed after treatment with a drug or compound
Resource: https://clue.io/

Up-regulated or higher (129):
- TG (thyroglobulin)
- ITPR1 (inositol 1,4,5-trisphosphate receptor type 1)
- OR10J1 (olfactory receptor family 10 subfamily J member 1)
- ARHGAP11A (Rho GTPase activating protein 11A)
- BMP3 (bone morphogenetic protein 3)
- ZNHIT2 (zinc finger HIT-type containing 2)
- ZSCAN18 (zinc finger and SCAN domain containing 18)
- IGHM (immunoglobulin heavy constant mu)
- APOOL (apolipoprotein O like)
- NOP14-AS1 (NOP14 antisense RNA 1)
- SEPTIN6 (septin 6)
- PRCP (prolylcarboxypeptidase)
- INF2 (inverted formin 2)
- TRPM3 (transient receptor potential cation channel subfamily M member 3)
- CD40 (CD40 molecule)
- IDH3G (isocitrate dehydrogenase (NAD(+)) 3 non-catalytic subunit gamma)
- IER3IP1 (immediate early response 3 interacting protein 1)
- WDR59 (WD repeat domain 59)
- DOCK9 (dedicator of cytokinesis 9)
- DCAF11 (DDB1 and CUL4 associated factor 11)
- ZNF79 (zinc finger protein 79)
- IGFALS (insulin like growth factor binding protein acid labile subunit)
- TANK (TRAF family member associated NFKB activator)
- CASQ2 (calsequestrin 2)
- CAD (carbamoyl-phosphate synthetase 2, aspartate transcarbamylase, and dihydroorotase)
- KRT4 (keratin 4)
- NRF1 (nuclear respiratory factor 1)
- IL11RA (interleukin 11 receptor subunit alpha)
- CDH6 (cadherin 6)
- TAF1D (TATA-box binding protein associated factor, RNA polymerase I subunit D)
- OPTN (optineurin)
- AURKA (aurora kinase A)
- ITIH4 (inter-alpha-trypsin inhibitor heavy chain 4)
- C14orf93 (chromosome 14 open reading frame 93)
- AHCYL2 (adenosylhomocysteinase like 2)
- OCEL1 (occludin/ELL domain containing 1)
- EN1 (engrailed homeobox 1)
- ZNHIT3 (zinc finger HIT-type containing 3)
- IL12A (interleukin 12A)
- PIP (prolactin induced protein)
- COPZ1 (coat protein complex I subunit zeta 1)
- KHDRBS1 (KH RNA binding domain containing, signal transduction associated 1)
- CD55 (CD55 molecule (Cromer blood group))
- ETV5 (ETS variant transcription factor 5)
- ARL4C (ARF like GTPase 4C)
- IQCC (IQ motif containing C)
- PSG1 (pregnancy specific beta-1-glycoprotein 1)
- ACOX1 (acyl-CoA oxidase 1)
- CHERP (calcium homeostasis endoplasmic reticulum protein)
- ADAM17 (ADAM metallopeptidase domain 17)
- IL16 (interleukin 16)
- CYP1A2 (cytochrome P450 family 1 subfamily A member 2)
- ZWILCH (zwilch kinetochore protein)
- FAIM (Fas apoptotic inhibitory molecule)
- COLGALT2 (collagen beta(1-O)galactosyltransferase 2)
- HUNK (hormonally up-regulated Neu-associated kinase)
- DBP (D-box binding PAR bZIP transcription factor)
- ACAA2 (acetyl-CoA acyltransferase 2)
- ABI2 (abl interactor 2)
- MLN (motilin)
- MAP4K5 (mitogen-activated protein kinase kinase kinase kinase 5)
- TP53AIP1 (tumor protein p53 regulated apoptosis inducing protein 1)
- TMEM161A (transmembrane protein 161A)
- KAZN (kazrin, periplakin interacting protein)
- BCKDHB (branched chain keto acid dehydrogenase E1 subunit beta)
- SEC63 (SEC63 protein translocation regulator)
- FGFR3 (fibroblast growth factor receptor 3)
- MEAK7 (MTOR associated protein MEAK7)
- ZNF783 (zinc finger protein 783)
- CADM4 (cell adhesion molecule 4)
- FGF14 (fibroblast growth factor 14)
- CCDC59 (coiled-coil domain containing 59)
- PSMB4 (proteasome 20S subunit beta 4)
- OPRM1 (opioid receptor mu 1)
- ITGB4 (integrin subunit beta 4)
- C11orf71 (chromosome 11 open reading frame 71)
- EIF3G (eukaryotic translation initiation factor 3 subunit G)
- NPRL3 (NPR3 like, GATOR1 complex subunit)
- CPSF7 (cleavage and polyadenylation specific factor 7)
- RENBP (renin binding protein)
- TMPRSS3 (transmembrane serine protease 3)
- TCF12 (transcription factor 12)
- GUF1 (GTP binding elongation factor GUF1)
- TBC1D16 (TBC1 domain family member 16)
- APOBEC3A (apolipoprotein B mRNA editing enzyme catalytic subunit 3A)
- PTMA (prothymosin alpha)
- ATP8B2 (ATPase phospholipid transporting 8B2)
- APOBEC3B (apolipoprotein B mRNA editing enzyme catalytic subunit 3B)
- RREB1 (ras responsive element binding protein 1)
- ZNHIT6 (zinc finger HIT-type containing 6)
- NEU2 (neuraminidase 2)
- GSAP (gamma-secretase activating protein)
- DTNA (dystrobrevin alpha)
- IQGAP1 (IQ motif containing GTPase activating protein 1)
- ZBTB24 (zinc finger and BTB domain containing 24)
- TBC1D1 (TBC1 domain family member 1)
- CENPS (centromere protein S)
- WSB2 (WD repeat and SOCS box containing 2)
- TM4SF1 (transmembrane 4 L six family member 1)
- KIF22 (kinesin family member 22)
- IFT81 (intraflagellar transport 81)
- IFNA14 (interferon alpha 14)
- ALPG (alkaline phosphatase, germ cell)
- SYNRG (synergin gamma)
- ZSCAN2 (zinc finger and SCAN domain containing 2)
- PIP4K2A (phosphatidylinositol-5-phosphate 4-kinase type 2 alpha)
- ELAVL4 (ELAV like RNA binding protein 4)
- KHDRBS2 (KH RNA binding domain containing, signal transduction associated 2)
- KCNK15 (potassium two pore domain channel subfamily K member 15)
- ETF1 (eukaryotic translation termination factor 1)
- CIB2 (calcium and integrin binding family member 2)
- RHOG (ras homolog family member G)
- WSB1 (WD repeat and SOCS box containing 1)
- ATP6V0E1 (ATPase H+ transporting V0 subunit e1)
- APOE (apolipoprotein E)
- PRPF18 (pre-mRNA processing factor 18)
- NTRK2 (neurotrophic receptor tyrosine kinase 2)
- C6orf47 (chromosome 6 open reading frame 47)
- ABI3BP (ABI family member 3 binding protein)
- ATXN2L (ataxin 2 like)
- YRDC (yrdC N6-threonylcarbamoyltransferase domain containing)
- LGR4 (leucine rich repeat containing G protein-coupled receptor 4)
- TGM2 (transglutaminase 2)
- PCLAF (PCNA clamp associated factor)
- CCDC92 (coiled-coil domain containing 92)
- COL11A1 (collagen type XI alpha 1 chain)
- CCL17 (C-C motif chemokine ligand 17)
- CCL18 (C-C motif chemokine ligand 18)
- WNT7A (Wnt family member 7A)

Down-regulated or lower (203):
FGFR2, ADH7, BBS9, PLSCR3, GALNS, AKT3, ANGPTL2, NNT, PRDX6, MAPKAPK2, BMS1, DAAM1, ACTN2, BMP15, APEH, ATG4B, HDGFL3, CPD, ATP6V1E1, ATP8B4, ANO2, DSG2, GFER, HSPH1, MYRF,
ZNF107, HEG1, IKBKE, RPN1, ABCD2, EML3, KLHL21, LPGAT1, PSIP1, MELK, AIDA, CALU, ARID3B, METRN, BSPRY, CALM1, JADE2, DNAJC4, KIF14, DNAI2, SESN1, C3, ACAA1, COL9A1, CDH1,
CCHCR1, IL4R, TIMP2, ANXA5, CACNB3, SLC25A14, FDFT1, SLC29A1, HSF1, B4GALT1, AMPD1, STAT5B, EVL, KLF9, SYP, GJB1, GTF3C5, GCC1, ARHGAP44, MAP2K5, EIF2B1, MROH7, GADD45A, BLMH, FOXC2,
ANKRD36BP2, PFKL, COL9A2, USP14, HROB, ANGEL2, AP3S2, DDX3X, CSF3, RFX5, GULP1, APOM, CA12, PLAAT1, PUDP, STAT3, COL6A1, FOLR1, OARD1, GTF2E2, SPR, CCT8, CRIM1, EED, DPP3,
CPSF1, PCM1, ARPC2, AQP4, SKIC2, CLPTM1, KHDC4, FBXO9, ARHGAP28, FCER1G, HIF1AN, CYP27B1, DNALI1, ATXN10, OPLAH, PSME2, GALNT7, ADAM22, COPS7A, CUX2, CDC25B, DPP6, HTATSF1, EIF4A1, CYP20A1,
AURKA, ANO1, SLC52A1, BIN3-IT1, DHX34, AKAP13, DCLK2, RALA, B3GALNT1, CYP7B1, CCN2, GNA12, ARHGAP25, FKBP4, HAND2, ADCK2, DNAJC2, JMJD6, AASS, ISOC1, NOP16, RPIA, PTPRK, HS3ST1, CREBL2,
FLNB, GOSR2, ANKRD55, PSMD2, MOK, ADH5, BACH1, CYP4A11, ARHGAP32, CCND3, DPYSL3, DMAC2L, DNAJA3, RAC2, SQOR, NUS1P3, APLP2, FTCD, ARSL, FOXA2, ATAD3A, C5, CBR3, NUP93, DUS2,
RECK, GAD1, PLA2G15, ACRV1, ADCY10, HFE, GOSR1, HERC6, RAD9A, CSRP1, BTG3, PTK2B, HLA-DPA1, SLC19A4P, CCNT2, NOSIP, ICAM3, HLA-C, CHI3L1, AGRP, CCT6B, ZNF586, FLOT1, CHIC2, USP6NL,
AOC4P, LYRM1, RAB3GAP1
